Gene list: CPC006 HA1E 6H-ski ii-40.0
Species: Homo sapiens
Database: Enrichr library LINCS L1000 Chem Pert
Set type: genes differentially expressed after treatment with a drug or compound
Resource: https://clue.io/

Up-regulated or higher (67):
PAX4 ADCYAP1 HSP90B1 HSPH1 PHKA1 PLCE1 DMWD ADH5 MELK PTK2B ABCA1 ANKRD12 ASRGL1 MNAT1 NFIB POLD4 HGD ALDOB ADCY2 SNCA IGHM GYS1 C2CD5 PKP3 CRTC3
CBLL1 GUF1 SLC14A2 DICER1 CFH CD81 GAPDH CTF1 CD55 DTL CPD AKAP9 RBM15B TLCD3A APOOL DPM2 CRY2 HDGFL3 C5 CDH3 SMC1A ERG AMT SYNGR3 CLN3
ZNF10 ERLIN1 ERGIC3 ABCA4 CEP76 NKAPD1 MARS1 AMZ2 AASS ADAM23 ACVR1 PAX8 CEP97 CASKIN2 CDHR1 EP300 GRN

Down-regulated or lower (24):
- ABCE1 (ATP binding cassette subfamily E member 1)
- ADAMTS7 (ADAM metallopeptidase with thrombospondin type 1 motif 7)
- ANXA5 (annexin A5)
- APAF1 (apoptotic peptidase activating factor 1)
- ARID5B (AT-rich interaction domain 5B)
- ASB1 (ankyrin repeat and SOCS box containing 1)
- ATP5MJ (ATP synthase membrane subunit j)
- B3GALT2 (beta-1,3-galactosyltransferase 2)
- BAD (BCL2 associated agonist of cell death)
- BAHCC1 (BAH domain and coiled-coil containing 1)
- CALU (calumenin)
- CEP135 (centrosomal protein 135)
- DEGS1 (delta 4-desaturase, sphingolipid 1)
- EGFR (epidermal growth factor receptor)
- HROB (homologous recombination factor with OB-fold)
- LRRC15 (leucine rich repeat containing 15)
- LSR (lipolysis stimulated lipoprotein receptor)
- MYL9 (myosin light chain 9)
- MYO1F (myosin IF)
- NENF (neudesin neurotrophic factor)
- NFKBIE (NFKB inhibitor epsilon)
- NRP1 (neuropilin 1)
- RPN1 (ribophorin I)
- STAT5B (signal transducer and activator of transcription 5B)
